BRD-A70649075_-666_MCF7_24.0_h_10.0_um
Homo sapiens, Harmonizome dataset LINCS L1000 CMAP Signatures of Differentially Expressed Genes for Small Molecules

Set type: small molecule perturbation
Association: gene-small molecule associations by differential expression of gene following small molecule perturbation
Measurement: gene expression by L1000 assay

Increased expression (52):
- ADGRG2 (adhesion G protein-coupled receptor G2)
- AGR2 (anterior gradient 2, protein disulphide isomerase family member)
- ALDH1A1 (aldehyde dehydrogenase 1 family member A1)
- ALDH1A2 (aldehyde dehydrogenase 1 family member A2)
- AMIGO2 (adhesion molecule with Ig like domain 2)
- APOC1 (apolipoprotein C1)
- APOD (apolipoprotein D)
- ASNS (asparagine synthetase (glutamine-hydrolyzing))
- ATF4 (activating transcription factor 4)
- ATP6V1D (ATPase H+ transporting V1 subunit D)
- CBS (cystathionine beta-synthase)
- CCNB1IP1 (cyclin B1 interacting protein 1)
- CHAC1 (ChaC glutathione specific gamma-glutamylcyclotransferase 1)
- COMP (cartilage oligomeric matrix protein)
- CSTA (cystatin A)
- CYB5A (cytochrome b5 type A)
- CYP1B1 (cytochrome P450 family 1 subfamily B member 1)
- DCN (decorin)
- DDIT3 (DNA damage inducible transcript 3)
- DDIT4 (DNA damage inducible transcript 4)
- DNAJC12 (DnaJ heat shock protein family (Hsp40) member C12)
- DUSP4 (dual specificity phosphatase 4)
- EIF4EBP1 (eukaryotic translation initiation factor 4E binding protein 1)
- FADS1 (fatty acid desaturase 1)
- FADS2 (fatty acid desaturase 2)
- GSE1 (Gse1 coiled-coil protein)
- HMGCS1 (3-hydroxy-3-methylglutaryl-CoA synthase 1)
- HMOX1 (heme oxygenase 1)
- ID4 (inhibitor of DNA binding 4)
- MAP1B (microtubule associated protein 1B)
- ME1 (malic enzyme 1)
- MMP7 (matrix metallopeptidase 7)
- MSMO1 (methylsterol monooxygenase 1)
- MYC (MYC proto-oncogene, bHLH transcription factor)
- NEBL (nebulette)
- NEDD9 (neural precursor cell expressed, developmentally down-regulated 9)
- PHGDH (phosphoglycerate dehydrogenase)
- PRAF2 (PRA1 domain family member 2)
- PSAT1 (phosphoserine aminotransferase 1)
- PTGDS (prostaglandin D2 synthase)
- QPCT (glutaminyl-peptide cyclotransferase)
- RAP1GAP (RAP1 GTPase activating protein)
- SLC7A11 (solute carrier family 7 member 11)
- SNHG32 (small nucleolar RNA host gene 32)
- SRC (SRC proto-oncogene, non-receptor tyrosine kinase)
- STC2 (stanniocalcin 2)
- STEAP1 (STEAP family member 1)
- TPD52L1 (TPD52 like 1)
- TSC22D3 (TSC22 domain family member 3)
- TSKU (tsukushi, small leucine rich proteoglycan)
- VAT1 (vesicle amine transport 1)
- VEGFA (vascular endothelial growth factor A)

Decreased expression (15):
- MYBL1 (MYB proto-oncogene like 1)
- CSRP2 (cysteine and glycine rich protein 2)
- KRAS (KRas proto-oncogene, GTPase)
- 1060P11.3
- PSMC3 (proteasome 26S subunit, ATPase 3)
- PDPN (podoplanin)
- ZWINT (ZW10 interacting kinetochore protein)
- CDC20 (cell division cycle 20)
- PDZD2 (PDZ domain containing 2)
- ACKR3 (atypical chemokine receptor 3)
- TFF3 (trefoil factor 3)
- DDX17 (DEAD-box helicase 17)
- IGKC (immunoglobulin kappa constant)
- TMEM158 (transmembrane protein 158)
- TUBB2A (tubulin beta 2A class IIa)
